Organism: Homo sapiens
Source: Enrichr library RummaGEO DrugPerturbations 2025
Set type: genes differentially expressed after treatment with a drug or compound
Resource: https://rummageo.com/

Up-regulated or higher (1057):
ABCC1, ABCE1, ABHD2, ABHD5, ABL2, ABLIM1, ACAP3, ACLY, ACOT11, ACOT7, ACSL4, ACTA2, ACTC1, ACTG1, ACTN1, ACTN4, ACTR3, ADAM19, ADAMTS6, ADAP1, ADCY8, ADGRE5, ADISSP, ADNP2, ADO,
ADRA1B, ADRM1, ADSS2, AFAP1, AFF2, AGFG1, AGO2, AJAP1, AKAP12, AKIRIN1, AKIRIN2, ALCAM, AMIGO2, AMOTL2, ANGPTL4, ANKRD1, ANKRD13A, ANKRD52, ANLN, ANTXR2, ANXA2, ANXA5, ANXA8L1, AP2M1, AP2S1,
AP3M2, APBB1IP, APOBEC3B, APPL2, ARF1, ARF4, ARF6, ARHGAP1, ARHGAP11A, ARHGAP17, ARHGAP31, ARHGDIA, ARL6IP1, ARL8B, ARMC6, ARPC1B, ARPC3, ARPC5, ARSJ, ASAP2, ASB1, ASPM, ASTL, ATAD3B, ATOH8,
ATOSB, ATP10A, ATP13A2, ATP13A3, ATP2B1, ATP2C1, ATP5F1B, ATP6V0A2, ATP6V1D, ATP6V1E1, ATP8B1, AUTS2, AZIN1, B3GAT3, B3GNT2, B4GALT1, BAIAP2, BARD1, BAZ1A, BCAR1, BCAR3, BCCIP, BCL7A, BDKRB1, BDNF,
BEND3, BHLHE40, BIRC2, BIRC5, BMAL1, BMP6, BMPR2, BNC1, BOP1, BTAF1, BUB1B, BUD31, BZW1, C12orf75, C1QBP, C2CD2, C3orf52, C8A, CACNG4, CALD1, CALM2, CALU, CAMK2D, CAP1, CAPN15,
CAPN2, CAPNS1, CAPRIN2, CBFB, CCDC71L, CCDC80, CCDC85B, CCDC86, CCIN, CCNA2, CCNB1, CCNC, CCND1, CCND3, CCT2, CCT4, CD274, CD276, CD44, CDC42BPB, CDC42SE2, CDCA2, CDCA7, CDH2, CDK1,
CDK6, CDV3, CEMIP, CENPN, CEP170, CEP170B, CEP55, CERK, CFH, CHRM2, CHST11, CHST3, CHSY1, CHSY3, CITED2, CKAP4, CKB, CLCF1, CLDN12, CLDND1, CLIC1, CLIC4, CLMP, CLPTM1, CLPTM1L,
CLSPN, CMTM6, CNIH3, CNKSR3, CNN1, CNN3, COL4A1, COLGALT1, CORO1C, COTL1, COX8A, CREB3L2, CRELD2, CRIM1, CRIP2, CRISPLD2, CRK, CRYAB, CSGALNACT2, CSNK1A1, CSPG4, CSRNP1, CSRNP2, CSRP1, CTNNA1,
CTPS1, CUX1, CXCL6, CXCL8, DACT1, DAPK3, DAZAP1, DBF4, DBN1, DCBLD1, DCBLD2, DCK, DCLK1, DCLK2, DCLRE1B, DDAH1, DDX18, DDX39A, DDX42, DDX5, DDX56, DENND5A, DESI2, DGKI, DHFR,
DIAPH1, DIMT1, DIP2C, DIRAS3, DKC1, DKK1, DLGAP4, DLGAP5, DLX2, DMWD, DNAJB11, DNAJB4, DNAJC5, DNMBP, DOCK5, DOT1L, DPM1, DR1, DSPP, DTL, DUSP12, DUSP14, DUSP2, DUSP3, DUSP5,
DYNC2I2, DYNLL1, E2F1, E2F7, EBNA1BP2, EDARADD, EDEM1, EFHD1, EFHD2, EFL1, EFR3B, EGFR, EHD1, EHD4, EIF1, EIF1AX, EIF2S1, EIF3A, EIF3I, EIF4A1, EIF4E, ELFN1, ELL2, ELOA, EMP1,
ENAH, ENC1, ENDOD1, ENG, ENO1, ENPP1, ENTPD6, ENTPD7, EPDR1, EPG5, EPHB2, EPHX3, ERCC2, ERLN, ERRFI1, ETF1, ETS1, ETS2, EVA1A, EXT1, EZR, F2R, F2RL1, F3, FAAP100,
FABP5, FAM107B, FAM120B, FAM167A, FAM171A1, FAM180A, FAM20C, FAR1, FARP2, FARSB, FASTKD2, FASTKD4, FAT1, FAT3, FBLIM1, FBRSL1, FCHSD2, FEM1B, FEN1, FERMT2, FGF13, FGF5, FGFRL1, FHL2, FILIP1L,
FKBP1A, FKRP, FLT1, FMN1, FMNL3, FNIP2, FOSL1, FOXD1, FOXF1, FOXM1, FOXO3, FRAS1, FRMD4A, FRMD8, FRMPD3, FSCN1, FSTL1, FSTL3, FUBP1, FXYD5, FZD6, GABPB1, GADD45A, GADD45B, GAK,
GALNT10, GAS2L3, GATAD2A, GCLC, GDF6, GDI1, GDNF, GEMIN5, GFPT2, GFRA2, GGH, GINS3, GINS4, GLIPR1, GLIS3, GMEB2, GMNN, GNB1, GNB2, GNPNAT1, GOLGA8F, GOLIM4, GPN1, GPR176, GRAMD2B,
GRB10, GREM2, GRPEL1, GRSF1, GRWD1, GSKIP, GSPT1, GTPBP4, GUK1, GYS1, GZF1, H2AX, H3-3B, HABP4, HACD1, HACD2, HAPSTR1, HAS2, HAUS6, HBEGF, HEATR1, HEATR3, HERC4, HGS, HIGD1A,
HIP1, HIPK2, HIPK3, HIVEP1, HIVEP2, HIVEP3, HJURP, HM13, HMGA1, HMGA2, HMGB1, HMGN2, HMGXB3, HMOX1, HNRNPAB, HNRNPM, HOMER1, HOMER2, HOOK2, HPCAL1, HRNR, HS3ST3A1, HS3ST3B1, HSP90AB1, HSP90B1,
HSPA4, HSPA5, HSPA9, HSPB7, HSPB8, HSPD1, HSPG2, HSPH1, HYOU1, ID1, ID3, IGFBP3, IL11, IL4R, IL7R, ILF2, ILF3, IMPA1, INHBA, INPP5A, INSIG1, INSYN2B, IPO7, IQGAP3, IRS2,
IRX2, ITGA1, ITGA2, ITGA3, ITGA4, ITGA5, ITGA6, ITGB1, ITPRID2, ITPRIP, ITPRIPL2, JPT1, JUN, KANK4, KCNC4, KCNG1, KCNMA1, KCTD5, KHDRBS1, KIAA1549L, KIF11, KIF18B, KIF20A, KIF2C, KIF5B,
KIF7, KIFC1, KIFC3, KIRREL3, KITLG, KLF10, KLF16, KLF2, KLF6, KLF7, KNL1, KPNA1, KPNA2, KPNA4, KRT16, KRT18, KRT19, KRT7, KRTAP1-5, KRTAP2-3, KRTAP4-12, LACTB, LARP4B, LATS2, LDLRAD4,
LGALS1, LIMK1, LIMS1, LMNB1, LMNB2, LMO7, LOC112694756, LOX, LRFN4, LRP12, LRRC59, LRRC8A, LRRFIP1, LY6K, LYAR, MACIR, MAD2L1, MAFF, MALL, MAP2K3, MAP3K4, MAP6D1, MAPK1, MAPK1IP1L, MAPK8,
MAPRE1, MARCHF4, MAT2A, MATN2, MCL1, MCM6, MCM7, MCM8, MEAK7, MEDAG, MELK, METRNL, MEX3D, MFAP3L, MFSD1, MFSD12, MFSD2A, MGAT5, MICAL2, MIDN, MIS18A, MKI67, MLPH, MMAB, MMP14,
MMP16, MMP3, MOB1B, MOB4, MPP3, MPRIP, MRAS, MRPL37, MRPS2, MSMO1, MSN, MSRB3, MTAP, MTPN, MYADM, MYBL2, MYC, MYL12A, MYL12B, MYL9, MYO10, MYO9B, MYPN, NAA15, NALF1,
NAP1L1, NAV1, NAV2, NAV3, NCAPD2, NCAPD3, NCAPH, NCBP1, NCEH1, NCOR2, NCS1, NECTIN2, NECTIN3, NEDD4, NEDD9, NELFCD, NETO2, NFASC, NHSL1, NID1, NIFK, NIP7, NKX3-1, NME1, NOC2L,
NOC3L, NOL11, NOLC1, NOMO1, NOP16, NOP2, NOP56, NOTCH3, NPAS1, NPC1, NPR2, NPRL3, NPTN, NR2F1, NR3C1, NRAS, NT5DC4, NT5E, NUF2, NUMB, NUP153, NUP188, NUP58, NUP98, NUS1,
OBI1, ORC6, OSBPL3, OSGIN2, OXSR1, OXTR, PACSIN2, PAICS, PALM2AKAP2, PANX1, PAWR, PBK, PCBP4, PCSK7, PDCD11, PDCD1LG2, PDCD6IP, PDE12, PDIA3, PDIA4, PDIA6, PDLIM4, PDLIM5, PDLIM7, PDPK1,
PEA15, PEG10, PES1, PFKP, PFN1, PFN2, PGM3, PHC2, PHLDA1, PHLDA2, PHLDB1, PICALM, PIEZO1, PITPNM2, PITPNM3, PKN2, PLAUR, PLCXD1, PLD5, PLEKHB2, PLIN2, PLK1, PLK2, PLK3, PLOD2,
PLPP4, PLXNA2, PLXNA3, PMEPA1, PMPCA, PNO1, PNPLA2, POLR1G, PPARD, PPFIBP1, PPM1G, PPP1R12A, PPP1R18, PPP2CA, PPP2CB, PPP2R1A, PPP3CA, PPP3R1, PPY, PRAG1, PRC1, PRMT1, PRNP, PROB1, PROC,
PRPF38B, PRPF4, PRPF8, PRPS1L1, PRR11, PRRX2, PSG5, PSMC4, PSMD2, PTBP1, PTGER2, PTGS1, PTGS2, PTK2, PTMA, PTMS, PTP4A2, PTPN1, PTPN12, PTPN14, PTPRB, PTPRJ, PTRH2, PTTG1IP, PUM3,
PURB, PUS1, PUS7, PVR, PWP2, PXDN, PYDC1, PYGB, QTRT2, RAB14, RAB18, RAB3B, RAB6A, RAI1, RAI14, RALY, RAN, RANBP2, RANGAP1, RAP1B, RAPH1, RASA3, RASAL2, RASD1, RASD2,
RBM12, RBM24, RBMS1, RBPMS, RCAN2, RDX, RELT, REST, REXO1, RFC3, RFLNB, RFTN1, RFWD3, RGMB, RGS3, RHOA, RHOB, RHOC, RIPOR1, RNASE1, RNASEH1, RND3, RNF152, ROCK1, ROPN1,
RPF2, RPL10A, RPL22L1, RPN1, RPN2, RPS6KA3, RRAS2, RRM2, RRN3, RRP15, RRP1B, RRP7A, RRS1, RTL10, RTL5, RTN4, RUSC2, RUVBL2, SACK1D, SACK1G, SAE1, SALL1, SAMD11, SAMD4B, SATB2,
SCARA3, SCARB2, SCARF2, SCUBE3, SCX, SDC4, SEC11A, SEH1L, SELENOI, SELENOT, SEMA7A, SERBP1, SERINC2, SERPINB6, SERPINB8, SERTAD1, SERTAD2, SET, SFPQ, SH2B3, SH3BGRL3, SH3BP4, SH3BP5L, SH3PXD2A, SH3RF1,
SHANK3, SHCBP1, SIPA1L3, SIRPA, SIRT6, SIRT7, SIX1, SKIL, SLC16A1, SLC16A2, SLC16A3, SLC19A2, SLC1A4, SLC20A1, SLC20A2, SLC24A3, SLC25A21, SLC25A24, SLC25A5, SLC30A1, SLC35E4, SLC38A3, SLC3A2, SLC4A4, SLC4A7,
SLC5A10, SLC6A4, SLC71A2, SLC7A1, SLC7A5, SLC7A8, SLC8A1, SLITRK4, SLTM, SMAD7, SMAD9, SMIM15, SMIM29, SMIM3, SMOX, SMTN, SMURF1, SMURF2, SNAI1, SNCAIP, SON, SOST, SOX11, SOX8, SOX9,
SPAG5, SPAG9, SPDL1, SPECC1, SPHK1, SPOCD1, SPRED2, SPRY2, SPRY4, SPRYD3, SPTLC2, SRC, SRF, SRFBP1, SRGAP1, SRP9, SRRM3, SRSF1, SRSF2, SRSF3, SRSF7, SRXN1, SSBP3, SSR2, SSX2IP,
ST3GAL1, STIP1, STK24, STK38L, STMN1, STRN, SULF1, SYNGAP1, SYNJ2, TACC3, TAF13, TAF7, TAF9, TAFA5, TAGLN, TAGLN2, TAOK1, TARS1, TBCA, TBL1X, TBX2, TBX3, TCF7, TET3, TFDP1,
TFPI2, TGFB1, TGFB2, TGM2, TGOLN2, THBD, TICRR, TIMM17A, TIMM8A, TIPARP, TJP2, TK1, TLCD3A, TLNRD1, TMEM108, TMEM132E, TMEM200A, TMEM201, TMEM237, TMEM33, TMEM41B, TMEM47, TMEM50A, TMEM87A, TNFRSF10D,
TNFRSF12A, TNS1, TOMM20, TOMM40, TOP1, TOP2A, TP53BP2, TPM1, TPM2, TPM3, TPM4, TPST2, TPX2, TRA2B, TRAK1, TRAM2, TRIB1, TRIB2, TRIO, TRIP13, TRMT10C, TRNP1, TROAP, TRPC4, TSPAN13,
TTF2, TTK, TTL, TUBA1B, TUBA1C, TUBB2A, TUBB3, TUBB4B, TUBB6, TXNRD1, TYMS, UAP1, UBA1, UBASH3B, UBE2F, UBE2J1, UBE2K, UBE2S, UBE3A, UBE3C, UBQLN1, UGDH, UHMK1, UHRF1, ULBP2,
UNC5B, UQCRC2, URB1, URB2, USP32, USP7, UTP20, UTP25, UTP4, VAMP3, VAPA, VASN, VASP, VAT1L, VBP1, VCL, VCP, VDAC1, VDAC2, VEGFA, VEGFC, VKORC1L1, VMA21, VPS37B, VPS53,
VPS72, WDFY1, WDR1, WDR62, WNK4, WNT5B, WRNIP1, WSB2, WTIP, WWC2, XIRP1, XPO6, XYLT1, YAP1, YIPF5, YTHDF3, YWHAE, YWHAG, YWHAH, YWHAZ, ZBTB21, ZNF100, ZNF134, ZNF28, ZNF281,
ZNF367, ZNF469, ZNF672, ZPR1, ZSWIM6, ZWINT, ZYX

Down-regulated or lower (535):
IFNAR1, SLC1A3, UBXN7, POSTN, LDB2, ZFP36L2, ACAD11, PIK3R3, PTCHD4, TWIST1, NBR1, PTPRS, TK2, AHRR, MN1, TSHZ2, RARG, ZNF358, TMEM171, KAT6B, ANGPTL2, AKR1B1, C1QTNF6, ZNF436, RPS6KA2,
SLC17A5, MTA3, OBSL1, PLSCR4, TRIM16, PLPP1, PGPEP1, KCTD3, THBS2, PLXNB2, HSCB, NFIX, KIF26B, SCN8A, WIPF1, FBXL20, ZBED6, MVP, SVEP1, H1-0, APOL6, NATD1, TRERF1, ZNF444, RNF213,
SPIDR, UBE2H, LY75-CD302, ATPAF1, GNS, TBL1XR1, MXD4, KCNQ4, LRRC32, QPRT, FAM228A, PKIG, NAGLU, ARMC9, NCOA3, C10orf105, NYNRIN, SIAH3, GBP2, C1orf115, DPP4, CNNM2, ACSS1, PNISR, ADM,
TSPAN9, LRIG3, PIGU, LRRC15, TNFAIP8, FAXDC2, SNX33, EVI2A, PTK7, CPNE3, PXK, CTSC, LPIN3, MARCKS, OFD1, COL8A1, PBX2, SPON2, PPM1D, TFDP2, SNTB2, PNPLA7, DDB2, BICC1, HAGHL,
RAB5B, MTSS2, TRO, TBCK, DAAM2, DENND2B, EEPD1, C1GALT1, POLL, SLC6A6, MAMSTR, LOXL4, TRIM47, PPARA, NMRK1, ALKBH7, SCRN2, CLCN7, PNKD, C1S, PAPPA, LHFPL6, ROBO1, DTX3L, RBBP6,
SCD, IFI16, WNT5A, PDGFRB, KIAA0930, BLVRB, DLST, CARD6, ZBTB38, IQSEC2, DUOXA1, MIA, STAT2, MUSK, DHRS12, JADE2, TBC1D3L, MDM2, ANKRD28, COL15A1, ZNF740, GTF2IRD2B, PRKCSH, GDF5, PEAK1,
SPAST, ZFYVE26, OLFML2A, PCMTD2, PSD3, TBC1D17, TMEM141, PGRMC1, TMEM63A, TMEM45A, CPT1C, CRABP2, RGPD1, LRBA, EPX, ZHX3, ZNF521, CD99, FKBP9, GRIA1, COL6A1, SYNGAP1, TCF7L2, FAM171A2, MIB2,
OMA1, RCAN2, LGR4, GAL3ST4, UNKL, INO80B, ATM, THRB, ZNF395, FAM110D, SLC2A10, SPON1, LAPTM4A, MAFB, NR2F2, CNTN3, GID4, C1RL, CMBL, CBLN3, SOD2, LAMA4, ALDH1L2, OLFML3, ARRDC4,
GOLGA3, BLTP1, GSN, TNFRSF19, SLIT2, RAB3IL1, SLC25A23, CTC1, SESN3, AEBP1, MYCBP2, PLTP, SLC12A6, ARID4A, FBLN7, TNS3, CCN4, SRPX2, SLC38A2, COLEC12, GBA1, PDGFRA, GPSM2, PIK3C2B, PPFIA3,
STARD9, KIAA1217, ITGA11, CCDC57, MTCL1, PTX3, STARD5, RETSAT, CYP26B1, EHD3, TTYH3, MYO1D, CLCN5, DPYSL2, H6PD, CDH18, NLGN4Y, PHF3, OSR1, VSTM4, CTSD, RUNX1T1, GOLGB1, HECA, AKR1C1,
KRABD3, ASS1, ADAMTS12, SMIM14, RHOJ, C6orf89, B9D1, LSAMP, CASTOR2, TP53, CLEC12A, CREG1, ARAP1, EHBP1, IGDCC4, FAM229A, LDAF1, TNRC18, TTBK2, SYNE3, DOCK11, ACACB, ZFTRAF1, MCC, PDGFRL,
OS9, LRRN4CL, WDR83, GYPC, ARRDC3, FAM217B, MRGPRF, SREBF1, GOLPH3L, INPP4B, SATB1, OSR2, BCL3, CNNM1, TGFBR3, VAMP4, COLQ, HLA-E, CCNG1, PLA2R1, ABCA1, LMBR1, STXBP6, COL6A3, SH3BGRL2,
GALNT5, PBXIP1, PHF21A, TTC3, MMP11, DPT, PDZRN3, GDE1, SERTAD4, WDR45, ZNF219, S100B, ARHGAP29, DRAM1, KIF27, PML, PDGFD, YPEL2, REV3L, POLI, NRN1, MLLT6, LMCD1, NNMT, RCOR3,
SPATA18, EVL, PRRX1, JMY, GLI3, FN1, CTSB, MLLT1, SCAI, COL12A1, TCN2, TSHZ1, FLOT2, MYLIP, IFITM1, MINDY4, SLC6A9, NUMA1, KLHL22, CYP1B1, LRRC37B, EFNB1, COL14A1, PRSS12, ARID2,
ASAP3, PTGFR, CUL7, CTRB1, CTSK, TRIP10, FIBIN, HDAC4, AGBL5, APCDD1, MFAP4, XPC, DCHS1, TOX, COL5A2, DOCK4, CC2D1A, DPYSL3, SEMA5A, AKR1C2, ATOSA, NFATC4, CLSTN3, ZC3HAV1, SYTL2,
BBX, ADAR, EMX2, NPC2, HSF2, SMIM44, GASK1B, ADH5, GLMN, ROBO2, HBP1, SLIT3, FCGRT, PIKFYVE, AMOT, UBA7, ANXA4, PTGFRN, GGCX, VIT, FHIP2B, MMP12, PCMTD1, USP49, HDAC9,
KANK2, MTHFR, PARP9, KCNE4, DTWD1, PLBD2, TMEM129, DEGS2, CPXM2, PLPP3, TBK1, STON1, MAF, FBN2, DNM1, RBAK-RBAKDN, ACSF2, GPR153, PBX1, PTPN13, SPG11, SCPEP1, MTX1, SIX5, STAG2,
SMAD4, BOC, PDPN, CLDN11, MARCHF8, EIF2AK2, ZBTB47, TOMT, ISCU, EEIG1, GAS1, ZBTB4, PRSS27, SMARCA2, HMCN1, SASH1, TWIST2, UBE2L6, ADAMTS5, AXIN2, BAZ2B, TMEM140, GOLM2, RCOR2, PDE4DIP,
LUM, SOX12, ZCCHC24, ACD, CREBRF, MTMR4, CHRM3, MED12, FBXO25, KCNK2, NIBAN1, JUND, MASP1, C1R, RPS19, BNC2, WDR19, CDON, RALGDS, MAP7, FSIP1, HOXC8, CTDSP1, BAHCC1, FAM13A,
LHX9, RHOBTB1, HOOK2, EPHB4, MKLN1, SPACA3, TCF12, CCNG2, CHD3, ARHGAP12, DENND2A, NACAD, TNRC6B, FZD2, MALT1, FNBP1, PELI3, MYO18A, ITM2C, FYN, ALAD, QTMAN, PRELP, CHN1, MMP1,
EPHB3, AFF3, DSE, IGF2R, MXRA5, TANC1, JAM2, PDCD4, SFTPA2, GPNMB, APOL2, ARHGEF25, ACKR4, AKR1C3, NANOS2, SH3D19, BRD8, ARMCX6, LOC107987479, APP, MARF1, GJA1, IL1R1, NRP1, PNRC1,
WBP2, BRD3, C11orf87, FBXO34, RORA, SOS1, LRP5, CRYBG1, BCORL1, NSD3

Set: GSE224311 3 V 0 CHAETOCIN HUMAN
Study: GSE224311
